# CPC008 A375 24H-ncgc00167094-01-10.0

Organism: Homo sapiens
Source: Enrichr library LINCS L1000 Chem Pert
Set type: genes differentially expressed after treatment with a drug or compound
Resource: https://clue.io/

Up-regulated or higher (99):
- ABHD2 (abhydrolase domain containing 2, acylglycerol lipase)
- ABHD6 (abhydrolase domain containing 6, acylglycerol lipase)
- ACAA2 (acetyl-CoA acyltransferase 2)
- ALG12 (ALG12 alpha-1,6-mannosyltransferase)
- ANGEL2 (angel homolog 2)
- ANGPT2 (angiopoietin 2)
- AP1S1 (adaptor related protein complex 1 subunit sigma 1)
- APAF1 (apoptotic peptidase activating factor 1)
- APBA1 (amyloid beta precursor protein binding family A member 1)
- APEH (acylaminoacyl-peptide hydrolase)
- ARID4B (AT-rich interaction domain 4B)
- ASRGL1 (asparaginase and isoaspartyl peptidase 1)
- ATP2C1 (ATPase secretory pathway Ca2+ transporting 1)
- ATP5F1D (ATP synthase F1 subunit delta)
- ATXN10 (ataxin 10)
- AURKA (aurora kinase A)
- BCL7C (BAF chromatin remodeling complex subunit BCL7C)
- BMP10 (bone morphogenetic protein 10)
- BRD3OS (BRD3 opposite strand)
- C2CD5 (C2 calcium dependent domain containing 5)
- CCND2 (cyclin D2)
- CDK17 (cyclin dependent kinase 17)
- CEP104 (centrosomal protein 104)
- CEP76 (centrosomal protein 76)
- CHMP4A (charged multivesicular body protein 4A)
- CLEC16A (C-type lectin domain containing 16A)
- COPZ1 (coat protein complex I subunit zeta 1)
- CXCR1 (C-X-C motif chemokine receptor 1)
- CYP1A2 (cytochrome P450 family 1 subfamily A member 2)
- CYP2C9 (cytochrome P450 family 2 subfamily C member 9)
- DCAF11 (DDB1 and CUL4 associated factor 11)
- DLEC1 (DLEC1 cilia and flagella associated protein)
- DPT (dermatopontin)
- FAM50A (family with sequence similarity 50 member A)
- FOXC2 (forkhead box C2)
- FSD1 (fibronectin type III and SPRY domain containing 1)
- GABBR2 (gamma-aminobutyric acid type B receptor subunit 2)
- GLO1 (glyoxalase I)
- GNAS (GNAS complex locus)
- GRIN1 (glutamate ionotropic receptor NMDA type subunit 1)
- GYG2 (glycogenin 2)
- H2BC8 (H2B clustered histone 8)
- HCCS (holocytochrome c synthase)
- HSPA1L (heat shock protein family A (Hsp70) member 1 like)
- IFNGR1 (interferon gamma receptor 1)
- IL13RA1 (interleukin 13 receptor subunit alpha 1)
- INF2 (inverted formin 2)
- ISYNA1 (inositol-3-phosphate synthase 1)
- ITCH (itchy E3 ubiquitin protein ligase)
- ITGB1BP1 (integrin subunit beta 1 binding protein 1)
- ITGB2 (integrin subunit beta 2)
- JPT2 (Jupiter microtubule associated homolog 2)
- KRIT1 (KRIT1 ankyrin repeat containing)
- LOX (lysyl oxidase)
- MAGI1 (membrane associated guanylate kinase, WW and PDZ domain containing 1)
- MAP2K2 (mitogen-activated protein kinase kinase 2)
- MEIS3P1 (Meis homeobox 3 pseudogene 1)
- MLEC (malectin)
- MLN (motilin)
- MRM1 (mitochondrial rRNA methyltransferase 1)
- MSX1 (msh homeobox 1)
- MT1G (metallothionein 1G)
- MTCL1 (microtubule crosslinking factor 1)
- MTMR7 (myotubularin related protein 7)
- NBR1 (NBR1 autophagy cargo receptor)
- NCR3 (natural cytotoxicity triggering receptor 3)
- NOLC1 (nucleolar and coiled-body phosphoprotein 1)
- NPEPL1 (aminopeptidase like 1)
- OGFRL1 (opioid growth factor receptor like 1)
- OLFML2B (olfactomedin like 2B)
- PATJ (PATJ crumbs cell polarity complex component)
- PLCE1 (phospholipase C epsilon 1)
- PPCDC (phosphopantothenoylcysteine decarboxylase)
- PPP1R14B (protein phosphatase 1 regulatory inhibitor subunit 14B)
- PRKX (protein kinase cAMP-dependent X-linked catalytic subunit)
- PRPF18 (pre-mRNA processing factor 18)
- PRPF4 (pre-mRNA splicing tri-snRNP complex factor PRPF4)
- PRX (periaxin)
- REEP4 (receptor accessory protein 4)
- RPA1 (replication protein A1)
- RREB1 (ras responsive element binding protein 1)
- SERPINB13 (serpin family B member 13)
- SLC27A3 (solute carrier family 27 member 3)
- TACC2 (transforming acidic coiled-coil containing protein 2)
- TAFAZZIN (tafazzin, phospholipid-lysophospholipid transacylase)
- TALDO1 (transaldolase 1)
- TANC2 (tetratricopeptide repeat, ankyrin repeat and coiled-coil containing 2)
- TCEAL4 (transcription elongation factor A like 4)
- TCP11L1 (t-complex 11 like 1)
- TGFB2 (transforming growth factor beta 2)
- TJAP1 (tight junction associated protein 1)
- TM4SF1 (transmembrane 4 L six family member 1)
- UBE3C (ubiquitin protein ligase E3C)
- UBR7 (ubiquitin protein ligase E3 component n-recognin 7)
- ULK2 (unc-51 like autophagy activating kinase 2)
- VEGFA (vascular endothelial growth factor A)
- ZNF362 (zinc finger protein 362)
- ZNF512B (zinc finger protein 512B)
- ZSWIM1 (zinc finger SWIM-type containing 1)

Down-regulated or lower (76):
ALDOB, ANKRD12, AP1M2, ARID1A, ARPP19, ASGR1, ASPH, ATG12, ATP5MG, ATP6V0E1, B3GALT1, BCAT1, BFAR, BHMT2, BRCA2, C2CD2, CALM1, CAPNS1, CAPRIN1, CASKIN2, CCDC33, CCDC40, CCDC85B, CCN2, CCNL2,
CD24, CD55, CD69, CD81, CDC42, CDC45, CDK1, CES3, CIAO3, CLN3, CNTNAP1, CTSE, DCK, DENND1C, DEPDC1, DEPDC5, DLK2, DUSP3, DUSP4, EEF1D, EGFR, EP300, FMO2, FYN, GAPVD1,
GINS2, GRTP1, HAND2, HFE, HNRNPL, HOXA2, HSPH1, IGFBP1, IL6, MAPK9, MBNL1, MELK, MOG, NR2C2, PEX5, PGRMC1, PIK3CA, RAB3A, RMC1, RPL23AP7, SEC61A2, SKIC2, SNTB2, TNFRSF21, TP53BP2,
ZNF451
